# CB-68-SP90_0.1uM

Organism: Homo sapiens
Source: Harmonizome dataset NIBR DRUG-seq U2OS MoA Box Gene Expression Profiles
Set type: drug perturbation
Association: gene-drug perturbation associations by differential expression of gene following drug perturbation
Measurement: gene expression by RNA-seq

Dose=0.1uM, Omapatrilat, Angiotensin-I Converting Enzyme (ACE) Inhibitors;Neprilysin (Enkephalinase, Neutral Endopeptidase, NEP) Inhibitors targeting ACE, MME (Novartis, 656629)

Increased expression (9):
PPDPF FBXW5 PGP MUC5AC RACK1 TNNT1 DEPP1 CSE1L POLD2

Decreased expression (6):
ENOSF1, SPAG9, SFMBT1, TGFBR2, TRAPPC4, STT3A

Link: https://pubchem.ncbi.nlm.nih.gov/compound/656629
